Maraviroc
Homo sapiens, Enrichr library Proteomics Drug Atlas 2023

Set type: proteins whose abundance changes after treatment with a compound
Resource: https://www.nature.com/articles/s41587-022-01539-0

Up-regulated or higher (147):
AARSD1, ABCF1, ACTBL2, ACTN1, AGAP2, ANAPC11, ATF6B, ATP6V1F, BANF1, BDH2, BOLA1, CALR, CASP8AP2, CCT3, CCT5, CDPF1, CEMIP, CENPT, CFL1, CMTM4, CNBP, CNN3, COA4, COMMD8, COX19,
CPOX, CRIP1, CSTB, DBI, DNAJA1, DPY19L2, DPY30, EEF1G, EIF1AY, EIF4A1, EIF4EBP2, EZR, FAM76B, FBLL1, FCHO1, FLNA, FSCN1, FZD3, GAPDH, GPRC5B, GSKIP, GXYLT1, H2AZ1, HMGB1, HMGB2,
HNRNPA1, HNRNPA2B1, HNRNPH2, HSP90AA1, HSPA8, HSPBP1, IFFO1, JPT1, KMT2B, LAMTOR4, LBR, LMNA, LYAR, LYPLA2, MAST3, MED29, MED8, MIB2, MIER3, MIS12, MITD1, MRAS, MRPL12, MYCBP, NAP1L4,
NDUFS3, NKIRAS1, NONO, NOVA1, NUDC, PA2G4, PAFAH1B2, PAIP2, PDIA3, PDLIM5, PFN1, PIP5K1A, PLEKHH2, PMF1, POTEI, PPHLN1, PRDM16, PSMD2, PTMA, PTMS, RAB10, RNF145, RPL13A, RPL26, RPL31,
RPL32, RPL35A, RPL5, RPL6, RPL7, RPS10, RPS20, RPS23, RPS7, SEC61A1, SEPTIN5, SET, SGMS1, SHQ1, SLBP, SLC16A6, SNRPB2, SNRPG, SP4, SPTBN4, SRSF4, SSRP1, STMN1, SURF4, TARS1,
TET1, TIMM13, TIMM8A, TIMM8B, TMED2, TOMM5, TP73, TPI1, TPM2, TPM4, TRIAP1, TRIM28, TTLL4, TUBA1A, TUBB3, TWF1, TXN2, UBE2M, VMP1, XTBD1, YWHAH, ZBTB3

Down-regulated or lower (144):
ABCC9 ACTN2 ADGRV1 ALG10B ALG6 ALKBH5 AMOT ANKRD24 ANKRD36 ARG2 ARHGDIB ASB7 ATP9A ATXN7L1 AZGP1 BBS1 BOK BRMS1L CALHM2 CAMTA2 CASP10 CBR1 CCAR2 CCDC28A CCDC66
CCDC73 CCSAP CCSER1 CEP295 CES2 CFD CGRRF1 CHKB CPLANE1 CYP2U1 DALRD3 DAPK1 DEF8 DLEC1 DNAH9 EIF5A2 ELF4 ELOVL6 FAM219B FAM241B FSIP2 GEMIN6 GPANK1 GRAMD4 GRHL1
HSPA8 HYKK IFFO2 IFIT3 ITGA7 KBTBD11 KLHL17 LIPH LMLN LYST LZTS1 MCOLN3 MCTP2 MICA MNT MYH15 MYO15A NCKAP1L NLGN2 NLRC3 NR1H2 OSGIN1 PAH PAQR7 PARD6A
PGBD2 PIP PKHD1 PKNOX1 PLA2G12A PLCB1 PLEKHA3 PLEKHM1 POLH POLQ PREX1 PTBP1 RARA REV3L RHBDF1 RNF135 RNF7 RNPEPL1 RUSC2 SAMD8 SEMA3B SENP8 SHC4 SLC29A2 SLC4A3
SLC6A8 SLC6A9 SPATA33 SPTBN5 ST7 STX1A STXBP6 SYNPO TAPT1 TBP TFCP2L1 TGFBR3 THBS2 TM7SF3 TMBIM6 TMEM101 TMEM161A TMEM184B TMEM192 TMEM39B TMEM64 TRAF3 TRIB3 TRIM68 TSPAN33
TTLL7 UNC13C USP43 USP53 VPS54 WSB1 WWC3 ZFHX3 ZG16B ZMAT5 ZNF22 ZNF239 ZNF526 ZNF532 ZNF543 ZNF711 ZSCAN21 ZSCAN29 ZXDC
